Organism: Homo sapiens
Source: Enrichr library HDSigDB Human 2021
Set type: gene signatures collected for Huntington's disease research
Resource: https://www.hdinhd.org/

Genes (163):
PTGFRN, RGS9BP, POU3F4, PPP1R3E, WDR6, PLA2G5, ENPP2, CCR10, HHIPL1, MOAP1, ALK, SOCS7, GALNT10, SEPTIN2, CLEC18A, COL9A3, KLHL3, EMX1, RP1L1, FAM120C, TCEAL1, SLC2A9, COL8A2, XPNPEP2, GULOP,
KCTD14, TNS4, ZNF483, PCDHB4, UBA1, FZD4, CYB5D1, UXS1, DR1, RBM46, DPF1, YKT6, CPB1, BDKRB2, KHNYN, BCL2L14, SHQ1, DOK1, COL28A1, WFIKKN2, NSG2, SFT2D2, SERPINA7, QTRT2, IRF9,
FBXO17, NID2, GLT1D1, TNFSF9, SELENOV, THEMIS, CRB3, OPRD1, SRPRA, RCCD1, DYNLL2, RAB20, TDRD9, E2F2, SCN2B, LCTL, NTF4, SEC14L4, FBXL19, SNX11, KRT77, HSPA1L, EIF4EBP2, SPINT2, SRSF5,
PCDHGA6, UBXN11, ACVR1B, PPIE, ID1, FGFR4, HMGB1, KLC3, KLHL28, SRPX, SLC45A3, ZSCAN10, ITPRIPL1, CPOX, SLC27A6, PTN, FCRL6, CBX7, GPR162, PAX5, TRPV4, SLAMF7, LIN28A, IL17RD, SLC4A2,
WNT3A, FUS, TMPRSS4, AQP1, CRB2, ABCA4, CIRBP, MAN1B1, SPRY4, TRPM1, COL18A1, WDFY1, ACADM, FKBP9, TJP3, MROH7, EFS, TRIM71, ANXA11, ARL10, PAM, MYOD1, ZGPAT, ACE, PLD6,
TNFSF18, WNT3, PWP2, FOXO4, NAALADL2, JPH2, CLEC18C, HPS6, DZANK1, VAT1, TMPRSS11D, UBE2I, SEPTIN10, MEIOSIN, SLC37A2, RBM12B, RHOBTB1, ELP3, LIX1L, COL8A1, RAB27A, TGIF2, SSTR1, ADCY6, DUSP4,
PPP1R3B, ZBTB8B, TMEM74, SLC13A5, GNAI1, CLEC18B, VGLL4, FSBP, NUDT21, DDX21, GALNTL6, EDA2R, YAP1

Set: Up-regulated Genes In Pons Of YAC15Q Tg(hATXN3) Mice GSE117605
Study: GSE117605
